Organism: Homo sapiens
Source: Harmonizome dataset Tahoe Therapeutics Tahoe 100M Perturbation Atlas
Set type: drug perturbation
Association: gene-drug perturbation associations by differential expression of gene following drug perturbation
Measurement: gene expression by RNA-seq

Increased expression (100):
- STAT1 (signal transducer and activator of transcription 1)
- B2M (beta-2-microglobulin)
- SPTBN1 (spectrin beta, non-erythrocytic 1)
- EPSTI1 (epithelial stromal interaction 1)
- SYNE2 (spectrin repeat containing nuclear envelope protein 2)
- LMO7 (LIM domain 7)
- RNF213 (ring finger protein 213)
- DNAJC15 (DnaJ heat shock protein family (Hsp40) member C15)
- EZR (ezrin)
- ANXA2 (annexin A2)
- FOS (Fos proto-oncogene, AP-1 transcription factor subunit)
- MBNL2 (muscleblind like splicing regulator 2)
- PARP14 (poly(ADP-ribose) polymerase family member 14)
- MX1 (MX dynamin like GTPase 1)
- ITGA6 (integrin subunit alpha 6)
- RIGI (RNA sensor RIG-I)
- SCD (stearoyl-CoA desaturase)
- SQSTM1 (sequestosome 1)
- ZKSCAN1 (zinc finger with KRAB and SCAN domains 1)
- GMDS (GDP-mannose 4,6-dehydratase)
- IFIT3 (interferon induced protein with tetratricopeptide repeats 3)
- BTBD9 (BTB domain containing 9)
- MACC1 (MET transcriptional regulator MACC1)
- PKM (pyruvate kinase M1/2)
- FNDC3B (fibronectin type III domain containing 3B)
- PHF3 (PHD finger protein 3)
- CDHR2 (cadherin related family member 2)
- ARHGAP26 (Rho GTPase activating protein 26)
- CYP3A5 (cytochrome P450 family 3 subfamily A member 5)
- YWHAZ (tyrosine 3-monooxygenase/tryptophan 5-monooxygenase activation protein zeta)
- MX2 (MX dynamin like GTPase 2)
- RSAD2 (radical S-adenosyl methionine domain containing 2)
- ENO1 (enolase 1)
- SP100 (SP100 nuclear body protein)
- ATP1B1 (ATPase Na+/K+ transporting subunit beta 1)
- IFI6 (interferon alpha inducible protein 6)
- TMC5 (transmembrane channel like 5)
- EXT1 (exostosin glycosyltransferase 1)
- EGLN3 (egl-9 family hypoxia inducible factor 3)
- AFF1 (ALF transcription elongation factor 1)
- ERN1 (endoplasmic reticulum to nucleus signaling 1)
- PRKCA (protein kinase C alpha)
- LYZ (lysozyme)
- DNAJC3 (DnaJ heat shock protein family (Hsp40) member C3)
- TXNIP (thioredoxin interacting protein)
- INTS6 (integrator complex subunit 6)
- APLP2 (amyloid beta precursor like protein 2)
- MCL1 (MCL1 apoptosis regulator, BCL2 family member)
- JUN (Jun proto-oncogene, AP-1 transcription factor subunit)
- EPS8 (EGFR pathway substrate 8, signaling adaptor)
- EGR1 (early growth response 1)
- CANX (calnexin)
- GNPDA1 (glucosamine-6-phosphate deaminase 1)
- DSPP (dentin sialophosphoprotein)
- NPSR1 (neuropeptide S receptor 1)
- BAIAP2L1 (BAR/IMD domain containing adaptor protein 2 like 1)
- P4HA1 (prolyl 4-hydroxylase subunit alpha 1)
- DDX60 (DExD/H-box helicase 60)
- NDRG1 (N-myc downstream regulated 1)
- GOLGB1 (golgin B1)
- HLA-E (major histocompatibility complex, class I, E)
- FNDC3A (fibronectin type III domain containing 3A)
- IRF1 (interferon regulatory factor 1)
- PLSCR1 (phospholipid scramblase 1)
- PPP1R15A (protein phosphatase 1 regulatory subunit 15A)
- IGF1R (insulin like growth factor 1 receptor)
- NEDD9 (neural precursor cell expressed, developmentally down-regulated 9)
- MCU (mitochondrial calcium uniporter)
- EIF2AK2 (eukaryotic translation initiation factor 2 alpha kinase 2)
- ELOF1 (elongation factor 1)
- SFTPA2 (surfactant protein A2)
- APOL1 (apolipoprotein L1)
- GFPT1 (glutamine--fructose-6-phosphate transaminase 1)
- PGK1 (phosphoglycerate kinase 1)
- ZC3HAV1 (zinc finger CCCH-type containing, antiviral 1)
- TRIM2 (tripartite motif containing 2)
- PLOD2 (procollagen-lysine,2-oxoglutarate 5-dioxygenase 2)
- UBC (ubiquitin C)
- PLA2G2A (phospholipase A2 group IIA)
- RABGAP1L (RAB GTPase activating protein 1 like)
- RAB7A (RAB7A, member RAS oncogene family)
- IFIT2 (interferon induced protein with tetratricopeptide repeats 2)
- AKAP13 (A-kinase anchoring protein 13)
- ERBIN (erbb2 interacting protein)
- ZBTB20 (zinc finger and BTB domain containing 20)
- HSP90B1 (heat shock protein 90 beta family member 1)
- NKD1 (NKD inhibitor of Wnt signaling pathway 1)
- PDIA3 (protein disulfide isomerase family A member 3)
- PARP9 (poly(ADP-ribose) polymerase family member 9)
- PERP (p53 apoptosis effector related to PMP22)
- SPDYA (speedy/RINGO cell cycle regulator family member A)
- APOL6 (apolipoprotein L6)
- GRK3 (G protein-coupled receptor kinase 3)
- SEC31A (SEC31 homolog A, COPII component)
- ABLIM1 (actin binding LIM protein 1)
- MAML2 (mastermind like transcriptional coactivator 2)
- CALR (calreticulin)
- GCLC (glutamate-cysteine ligase catalytic subunit)
- RRBP1 (ribosome binding protein 1)
- P4HB (prolyl 4-hydroxylase subunit beta)

Decreased expression (100):
RPS6, B4GALT5, TPT1, RPL35A, RPS8, RPLP1, RPL34, RPL23, RPL37A, WSB1, RPL12, FTL, CPEB4, RNF43, RPS24, PAN3, RPLP0, RPS19, RPS3, RPL30, RPL19, RPS27, IFNGR1, GNAS, RPL37,
RPL31, LUC7L3, LRCH1, RPL7A, RPS20, RPL35, RPS27A, RPS21, PTBP3, RPL9, TXNRD1, ZDHHC20, USP3, RPL11, RPL36A, RPS16, RPS29, RPL26, RPL28, MAN1A1, RACK1, RPS4X, ANAPC5, KPNB1, CDCP1,
BAZ1B, RPS25, RPL27, RPL36, ATP10B, RPL5, NPEPPS, RPL18, PRSS3, ELF3, KYNU, TMEM165, MPHOSPH8, RPL38, HIF1A, UQCRQ, RPL13A, SPRED1, C6orf132, FBXO28, EFNA5, RPS13, RUNX1, AVL9, VAPA,
RNF145, ITCH, RASA2, SKIC3, ITGA2, ALDH3A1, SLC37A1, SH3RF1, RPS12, RPL17-C18orf32, HSPD1, PIBF1, HMGXB4, RPL27A, SARNP, RNF149, COG5, SMC4, ZFR, ELF2, YTHDC2, RPS17, SFXN1, PPIG, GPCPD1

Gene set: Omeprazole_COLO 205
Omeprazole perturbation in COLO 205 cell line (Tahoe Therapeutics)
